RP11-38L15.3-ASO_G0231187_02-DEGs (part 2 of 3)
Homo sapiens, Enrichr library FANTOM6 lncRNA KD DEGs

Set type: genes differentially expressed after knockdown, knockout, mutation or overexpression of the named gene
Resource: https://fantom.gsc.riken.jp/6/

Up-regulated or higher, continued:
SH2D2A, ZNF432, GNB5, MORN1, UTP25, TUBD1, SLC6A15, CCPG1, RNF103, INTS10, KLHL21, RHOB, MADCAM1, TTF1, ZBED6, ZNF549, SLC19A2, YTHDF1, PRR7, PEX5, MRPL49, TMEM254, ARFIP2, CCNT1, ATP6V1G2-DDX39B,
MXD4, CCDC112, ZNF783, SRA1, RNU1-1, STK4-DT, UBE4A, BHLHE40-AS1, ZFP28-DT, HECA, PSMA3-AS1, ZNF484, ZNF805, VPS11, RDH13, TRAPPC6B, RIBC1, ZNF583, TRMT2A, ABCB9, RHBDD3, CLDN12, ZNF570, SH3BP5L, DTWD1,
GDPD1, OTULIN-DT, FAM221A, SMG8, PLRG1, LINC00205, C18orf32, TLDC2, PRPF38A, ENDOG, MMP1, CD68, DNAI4, ALDH2, ZNF791, MIR5188, CDKL3, ZNF691, CDK13-DT, OGFRL1, MISFA, TMEM105, MED6, LENG1, IFT20,
PRKAB1, HMOX1, ANKRD42-DT, MMADHC, ARL8A, YDJC, LOC124900177, TRPT1, EIF1B, NIPAL3, CAMK2N1, NAAA, MORC3, STX5-DT, ZNF28, INKA2, NPR3, CHORDC1, RFX5, DHX30, DDX41, HEATR6-DT, SNHG10, TNFRSF10C, ATP10D,
GDF15, TRIP10, SLC22A5, RGL3, PLEKHH3, INTU, SNHG25, PIM2, LOC100505915, GNG12-AS1, POLR2M, KIAA0040, STPG1, SLC66A1, NAA60, MIR199A1, CTSS, CXCL3, MIR762HG, RNVU1-6, MUC12, ANKRD37, USP19, TRIM38, FJX1,
ALDH1A2, CAPN1-AS1, RASEF, APTR, FBXO28, CLDN22, TRIM69, POPDC1, CREB3L4, LINC00632, DICER1-AS1, MIR4458HG, ATP6AP1, ZNF24, LINC01023, VLDLR, BNIP3, CPOX, SLC1A1, SNAPC5, FAM199X, TSGA10, LINC01089, ZNF776, FBXO30,
ARHGEF26, AFG2B, ALKBH5, LOC101928438, EPS8L2, IP6K2, SQSTM1, ATP6V0D1-DT, FAM219B, CHMP5, ASB16-AS1, SIX5, FMR1, SLC29A4, ERV3-1-ZNF117, EI24, MTMR6, TNFSF13, SLC68A1, PAXBP1, EAF1, RNF168, DDX51, BDH2, ZNF552,
CDC20-DT, KMT2D, LINC01270, SIDT2, CD163L1, TAB3, ATXN2-AS, LIPT1, CHCHD7, SNORD60, FAM86JP, LIG4, GDNF, PCMTD1, MTPN, ESCO1, DYRK3, CELSR3, ZNF418, TNFAIP1, ZCWPW1, CYB5R4, AP5Z1, ABHD4, E2F5,
OTUD6B-AS1, RNASEL, RPSAP52, PMEL, CREBZF, CDKN1A, TOP2B, RALGAPB, H3C13, ZNF302, RNU1-39P, MRM3, TSPYL1, SPR, KDSR, C10orf88B, FKBP7, MIR3677HG, DCUN1D4, ABCF3, HTATSF1, ETV3, TMEM33, FAM156B, PDCD6IP-DT,
NLRP1, ZNF304, ODC1, SRGAP3, SERINC1, FAM174A, ZNF841, KBTBD4, SEC24B-AS1, ZNF417, ACTMAP, MST1, CUL7, MPHOSPH8, ZMYND10, ZNF276, ZNF182, HERPUD1, SETD9, LOC105371824, KLF9, PLPP6, NPW, DNAJC27-AS1, HEATR5B,
ZNF600, TMEM150A, LOC105371730, LMBR1L, TNFRSF10B, IKZF5, GLE1, FRAT1, TVP23B, LINC02585, SAFB2, LINC00863, BRAT1, TXNRD2, ADAMTSL4-AS1, SCYL3, CCNL1, STAG2-AS1, FRZB, CLCN3, BSG-AS1, EXOC8, MRPL2, C20orf96, SPATA6L,
VAMP1, PHF10, ZNF697, TBC1D23, ZNF329, BTG3, OXCT2, ACCS, TFAP2A, TPRG1L, TSSK6, FOXL2, NDUFAF5, TMEM276-ZFTRAF1, ATG9A, TEX9, KANSL1, DHX38, DNASE1, HOXC11, WDR5B, PSKH1, CLP1, CATIP-AS1, TCAIM,
HADHB, SPATA2, TRIM6-TRIM34, ZNF385A, FGF7, MIR5091, UTP23, UPP1, ZNF816, BCL10, ZNF384, AMPD2, NAGS, ZNF740, TOMM34, LRRC75B, PLAAT3, FBXO22, CEP104, TNFRSF14, SERTAD3, KANSL1-AS1, CTH, ENTPD7, CXCL2,
RPL26L1-AS1, RN7SL688P, RPS4XP16, LTAP1, OFD1, SNORD42B, FAS, RPS6KA6, ZBED8L, MPHOSPH10, PLEKHN1, RPS6KL1, PGBD4, CRYL1, PCNX4, KLHL24, SNX16, TWNK, NCOA7, CTC-338M12.4, PLPBP, GCHFR, GPR3, SIRT4, RNU4ATAC,
TRAPPC13, ISL2, TFIP11-DT, PIGH, ZNF823, LGALSL, ZNF780A, ANKRD46, LOC100505555, RETREG2, PPT2-EGFL8, GID8, PPP3R1, FIG4, RNU6-9, PPP1R16A, DNAJB9, TMEM132A, ZNF227, CLK4, MANEA-DT, DUSP6, PPP2R5B, IQCH, DNAJB4,
RNU5E-6P, CAMK1G, FKBP14, ZNF470, DNAJC28, PAK2, WNT3, BTBD10, RBM24, CES2, GIGYF1, PIP5KL1, ZFTA, LSG1, NFKBID, CRYZ, MALAT1, ZNF365, AP3M2, CD38, SLC33A2, HLA-DMA, ZNF337, LINC01303, UFM1,
BEX4, BTBD1, DNAJB14, FBXW9, METTL16, PIK3C3, HSPB8, PPTC7, NSUN5, STXBP3, NPAS1, KLHL18, CISD1, RMP64, ZNF516-AS1, PPP1R3D, ARMH1, PPP1CB-DT, SNHG5, ARL5B, PSMC6, ANKRA2, ZC3H12C, TMEM102

Down-regulated or lower (3652):
A4GALT, AACS, AAK1, AAMDC, AARS2, ABCA6, ABCA9, ABCB10, ABCB6, ABCB8, ABCC1, ABCC3, ABCC4, ABCD3, ABCG2, ABHD12, ABHD14A, ABHD17C, ABHD2, ABI2, ABI3BP, ABL1, ABLIM3, ABTB2, ACACB,
ACAD10, ACAD9, ACADVL, ACAP2, ACAT2, ACE, ACER3, ACKR3, ACOT7, ACOT9, ACP2, ACP6, ACSF2, ACSF3, ACSS1, ACSS2, ACTA2, ACTB, ACTG1, ACTG2, ACTL6A, ACTN1, ACTR3C, ACVR1, ACYP1,
ADA, ADAM10, ADAM12, ADAM19, ADAMTS12, ADAMTS14, ADAMTS15, ADAMTS19, ADAMTS2, ADAMTS7, ADAMTS7P4, ADAMTSL1, ADCK1, ADCY3, ADCY9, ADD1, ADD3, ADGRA2, ADGRB2, ADGRG6, ADGRL4, ADI1, ADK, ADM, ADM2,
ADNP, ADORA1, ADORA2B, ADSL, AFAP1, AFAP1L2, AFDN, AFF3, AFG1L, AFG2A, AGAP1, AGAP2-AS1, AGFG1, AGK, AGO1, AGPAT3, AGPAT4, AGPAT5, AHCTF1, AHCY, AHCYL2, AHR, AHRR, AIFM2, AIG1,
AIMP2, AIRIM, AJAP1, AK2, AK5, AKAP13, AKNA, AKNAD1, AKR1B1, AKR1C1, AKR1C2, AKR1C3, AKR1E2, AKT2, AKT3, ALCAM, ALDH18A1, ALDH1A3, ALDH1B1, ALDH1L2, ALDH3A2, ALDH7A1, ALG1, ALG10, ALG13,
ALG14, ALG6, ALG8, ALKBH3, ALMS1, ALPK1, ALPK2, ALS2, ALX3, ALYREF, AMER1, AMMECR1, AMMECR1L, AMOT, AMPD3, AMPH, ANAPC11, ANAPC15, ANAPC7, ANGPT1, ANGPTL2, ANK1, ANKEF1, ANKH, ANKHD1,
ANKIB1, ANKLE2, ANKMY2, ANKRD11, ANKRD27, ANKRD29, ANKRD33B, ANKRD36, ANKRD40, ANKRD44, ANKS1A, ANKS3, ANLN, ANO10, ANO4, ANO6, ANP32B, ANPEP, ANTXR1, ANTXR2, ANXA1, ANXA11, ANXA4, ANXA6, AOPEP,
AP1B1, AP2B1, AP3B1, AP3D1, AP3S2, AP4S1, APAF1, APBB1IP, APBB2, APCDD1, APCDD1L, APCDD1L-DT, APIP, APLF, APOBEC3B, APOL2, APOL3, APOL6, APOLD1, APOO, APOOL, APPL2, AR, ARAF, ARB2A,
ARF6, ARFIP1, ARHGAP1, ARHGAP10, ARHGAP11A, ARHGAP17, ARHGAP18, ARHGAP19, ARHGAP19-SLIT1, ARHGAP22, ARHGAP24, ARHGAP26, ARHGAP28, ARHGAP32, ARHGAP33, ARHGAP35, ARHGAP39, ARHGAP42, ARHGAP6, ARHGEF10, ARHGEF10L, ARHGEF12, ARHGEF18, ARHGEF25, ARHGEF39,
ARID1B, ARID2, ARL1, ARL13B, ARL15, ARL17A, ARL4C, ARL5AP3, ARL6IP6, ARMC6, ARMC8, ARMC9, ARMH3, ARNT2, ARPIN, ARPIN-AP3S2, ARRB1, ARRDC4, ARSB, ARSI, ARSJ, ARSK, ARSL, AS3MT, ASAP1,
ASAP2, ASAP3, ASCC2, ASCC3, ASF1B, ASH1L, ASH2L, ASPH, ASPM, ASS1, ASXL1, ATAD2, ATAD3A, ATAD3B, ATAD5, ATF5, ATF6, ATF7, ATF7-NPFF, ATF7IP, ATG10, ATG7, ATL2, ATM, ATN1,
ATOH8, ATP10A, ATP11C, ATP13A3, ATP2A1-AS1, ATP2A2, ATP2B1, ATP2B4, ATP5F1A, ATP7A, ATP8B1-AS1, ATP9A, ATPAF1, ATPAF2, ATRN, ATRNL1, ATXN1, ATXN10, ATXN2, AURKA, AURKB, AUTS2, AVEN, AXIN2, AXL,
B3GALNT1, B3GALT9, B3GLCT, B3GNT5, B4GALT2, B4GALT3, B4GALT4, B4GALT6, B4GALT7, B9D1, BAALC, BACE1, BARD1, BAX, BAZ1B, BBS4, BBS9, BBX, BCAM, BCAP29, BCAR1, BCAS3, BCAS4, BCAT1, BCAT2,
BCKDHB, BCL2L12, BCL7B, BCR, BDH1, BDKRB2, BDNF, BEND3, BHLHE41, BHMT2, BICC1, BICRA, BIN1, BIRC5, BLM, BLOC1S1, BLTP1, BLVRA, BMAL2, BMERB1, BMP1, BMPER, BMPR1A, BNC1, BNC2,
BOLA1, BOLA2B, BORA, BORCS5, BRCA1, BRCA2, BRD1, BRD4, BRD9, BRI3BP, BRIP1, BRME1, BTN3A1, BTN3A3, BUB1, BUB1B, C11orf24, C12orf43, C12orf75-AS1, C14orf132, C17orf67, C17orf75, C19orf47, C19orf48P, C1orf159,
C1orf174, C1orf21, C1QTNF2, C1RL-AS1, C21orf58, C2CD2, C2CD5, C2orf68, C2orf69, C3orf70, C4orf46, C5, C6orf136, C9, C9orf40, CA12, CAB39, CAB39L, CABIN1, CACHD1, CACNA1A, CACNA1C-IT2, CACNA2D1, CACNB3, CACTIN,
CADPS, CADPS2, CALHM6, CALM3, CALR, CAMK1D, CAMK2D, CAMK2N2, CAMK4, CAMKK1, CAMKMT, CAMSAP1, CAMTA1, CAND1, CAP2, CAPN15, CAPRIN1, CAPZB, CARHSP1, CARM1, CARMIL1, CARS2, CASC3, CASK, CASP8AP2,
CAST, CASTOR1, CAT, CATSPERT, CAV1, CAVIN3, CBFA2T2, CBR1, CBR3, CBX1, CBX2, CBX5, CBY1, CCBE1, CCDC102B, CCDC106, CCDC136, CCDC138, CCDC149, CCDC15, CCDC150, CCDC152, CCDC167, CCDC18, CCDC191,
CCDC24, CCDC28B, CCDC34, CCDC50, CCDC57, CCDC77, CCDC8, CCDC80, CCDC85C, CCDC88A, CCDC91, CCM2, CCN4, CCNA2, CCNB1, CCNB2, CCNE1, CCNE2, CCNF, CCNT2, CCNY, CCNYL1, CCSAP, CD109, CD82,
CD83, CD99L2, CDC14B, CDC16, CDC20, CDC25A, CDC25B, CDC25C, CDC27, CDC42BPA, CDC42BPB, CDC42EP3, CDC42EP4, CDC45, CDC6, CDC7, CDCA2, CDCA3, CDCA4, CDCA5, CDCA7, CDCA7L, CDCA8, CDCP1, CDH11,
CDH13, CDH18, CDH4, CDIN1, CDK1, CDK10, CDK14, CDK15, CDK16, CDK17, CDK19, CDK2, CDK4, CDK5RAP2, CDK5RAP3, CDK6, CDKAL1, CDKL1, CDKL5, CDKN1C, CDKN2A, CDKN2B-AS1, CDKN2C, CDKN2D, CDKN3,
CDT1, CEBPD, CELF1, CELF2, CEMIP, CEMIP2, CENPE, CENPF, CENPH, CENPI, CENPK, CENPL, CENPM, CENPN, CENPO, CENPP, CENPS, CENPS-CORT, CENPT, CENPU, CENPW, CEP112, CEP128, CEP164, CEP41,
CEP43, CEP55, CEP57L1, CEP63, CEP70, CEP72, CEP78, CEP83, CERS4, CERS6, CES4A, CFAP20DC, CFAP410, CFAP46, CFAP97, CFD, CFDP1, CGAS, CHAC1, CHAF1A, CHAF1B, CHCHD1, CHCHD6, CHD1L, CHD9,
CHDH, CHKA, CHMP4A, CHMP6, CHN1, CHRAC1, CHRM2, CHRM3, CHST11, CHST3, CHSY1, CHSY3, CIPC, CISH, CIT, CITED2, CKAP2L, CKAP5, CKLF, CKLF-CMTM1, CKS1B, CKS2, CLCC1, CLCN6, CLDN11,
CLDN23, CLDN4, CLEC14A, CLEC16A, CLEC3B, CLIC1, CLIC4, CLINT1, CLIP1, CLIP2, CLMP, CLN6, CLOCK, CLPB, CLSPN, CLYBL, CMC1, CMC2, CMIP, CMKLR2, CMSS1, CMTM4, CMTR1, CMYA5, CNKSR3,
CNN1, CNN2, CNOT1, CNOT10, CNOT12, CNOT6, CNRIP1, CNTLN, CNTN3, COA1, COA3, COA4, COA8, COBLL1, COCH, COG7, COL11A1, COL13A1, COL14A1, COL15A1, COL16A1, COL18A1, COL1A1, COL1A2, COL21A1,
COL23A1, COL24A1, COL27A1, COL3A1, COL4A1, COL4A2, COL5A1, COL5A2, COL5A3, COL6A1, COL6A2, COL6A3, COL8A1, COL8A2, COLEC10, COLEC12, COMMD1, COMMD10, COMMD4, COMMD7, COP1, COPB2, COPS6, COQ2, COQ3,
COQ5, COQ7, CORO1A, CORO1C, CORO2A, CORO2B, CORO7, CORO7-PAM16, COXFA4L3, CPD, CPLANE1, CPM, CPNE3, CPPED1, CPQ, CPS1, CPSF7, CPXM1, CPXM2, CPZ, CRACD, CRACR2A, CRADD, CRCP, CREB3L2,
CRELD2, CRK, CRPPA, CRTC1, CRYBG1, CRYZL2P, CS, CSDC2, CSF1, CSK, CSMD2, CSNK1G1, CSPG4, CSRNP3, CSRP2, CSTF2, CSTPP1, CTBP2, CTDSPL, CTDSPL2, CTHRC1, CTIF, CTNNA1, CTNNAL1, CTNNBIP1,
CTNNBL1, CTNND1, CTPS1, CTPS2, CTSC, CTSH, CTTNBP2, CTU2, CUEDC1, CUEDC2, CUL2, CUL4A, CUL9, CUX1, CWC27, CWF19L1, CXCL12, CXCL14, CXXC5, CYB561, CYB5A, CYB5B, CYBRD1, CYC1, CYGB,
CYP20A1, CYP26B1, CYP27C1, CYP7B1, CYTH3, CYTOR, DAB1, DAB2, DAG1, DAGLB, DAP, DAP3, DARS2, DAZAP1, DBF4, DBF4B, DBI, DBNL, DCAF1, DCAF4, DCAF6, DCAKD, DCBLD1, DCLK1, DCLK2,
DCLRE1B, DCP2, DCTPP1, DCXR, DDA1, DDAH1, DDHD1, DDX1, DDX10, DDX11-AS1, DDX39A, DDX46, DDX54, DDX60L, DEF8, DEGS1, DEK, DENND1A, DENND2A, DENND2B, DENND2D, DENND4A, DENND5A, DENND5B, DENR,
DEPDC1-AS1, DEPDC1B, DET1, DFFB, DGCR8, DGKD, DGLUCY, DHCR24, DHFR, DHODH, DHRS7B, DHRSX, DHTKD1, DHX29, DHX8, DIAPH2, DIAPH3, DIO2, DIP2B, DIP2C, DIPK1A, DIRAS1, DIRAS3, DIS3L2, DISC1,
DLEU2, DLG1, DLG3, DLG5, DLGAP5, DLL4, DMC1, DMXL1, DNA2, DNAAF5, DNAAF9, DNAH5, DNAI3, DNAJC1, DNAJC10, DNAJC11, DNAJC13, DNAJC15, DNAJC17, DNAJC3, DNAJC5, DNAJC9, DNER, DNM1, DNM2,
DNM3, DNMBP, DNMT1, DNMT3A, DNMT3B, DNPEP, DNPH1, DOCK1, DOCK10, DOCK11, DOCK2, DOCK3, DOCK4, DOCK5, DOCK7, DOK1, DOP1A, DOP1B, DOT1L, DPF3, DPH5-DT, DPH6, DPM2, DPP3, DPP4,
DPP8, DPY19L3, DPY19L4, DPYD, DPYSL3, DRAM1, DRC8, DRG1, DROSHA, DSCC1, DSE, DSEL, DST, DTD1, DTL, DTNB, DTNBP1, DTWD2, DTX3L, DTYMK, DUS1L, DUS2, DUSP10, DVL2, DYM,
DYNC1I2, DYNC1LI2, DYNC2I2, DYNLL1, DYNLT1, DYNLT2B, DYRK1A, DYRK4, DZIP1, DZIP1L, E2F1, E2F2, E2F3, E2F8, EARS2, EBF1, EBF3, EBNA1BP2, EBP, EBPL, ECE1, ECHDC2, ECHDC3, ECPAS, ECSIT,
ECT2, EDNRA, EEA1, EEF1AKMT2, EEF1E1, EEF2K, EEFSEC, EEIG1, EEPD1, EFCAB11, EFEMP1, EFHD2, EFNB2, EFNB3, EFS, EGFR, EHD2, EHD3, EHD4, EHMT1, EIF2AK2, EIF2B3, EIF2D, EIF3J, EIF4A1,
EIF4EBP1, EIF4G1, EIF4G3, EIF5A2, EIF5B, EIPR1, ELAVL1, ELF4, ELFN1, ELFN2, ELL2, ELOVL2, ELOVL5, ELOVL6, ELP2, ELP4, ELP6, EMB, EMC1, EMG1, EML1, EML4, EMP1, EMP2, EMP3,
ENAH, ENO1, ENOX1, ENOX2, ENPP1, ENPP2, ENTPD5, ENTPD6, EOLA2, EOLA2-DT, EP400, EPB41, EPB41L2, EPB41L3, EPB41L5, EPHB1, EPHB2, EPHB3, EPHB4, EPHB6, EPN2, EPS15, EPS15L1, EPS8, EPSTI1,
ERAP1, ERBIN, ERC1, ERCC6L, ERGIC1, ERI1, ERI3, ERICH5, ERLIN1, ERMAP, ERP44, ESPL1, ESYT1, ETFBKMT, ETFRF1, ETHE1, ETS2, ETV1, ETV5, ETV6, EVA1A, EVA1C, EVC2, EVI5, EVI5L,
EVL, EXD2, EXD3, EXO1, EXOC2, EXOC4, EXOC6B, EXOSC10, EXOSC2, EXOSC3, EXT1, EYA1, EZH2, EZR, FABP4, FADS3, FAF1, FAIM, FAM110B, FAM111A, FAM111B, FAM114A1, FAM120B, FAM13A, FAM149A,
FAM167A, FAM168A, FAM168B, FAM171A1, FAM180A, FAM20A, FAM20C, FAM228B, FAM43A, FAM86DP, FAM89A, FANCA, FANCB, FANCD2, FANCG, FANCI, FANCL, FAR1, FAR2, FARP1, FARP2, FARS2, FARSB, FAXC, FBH1,
FBL, FBLIM1, FBLN2, FBLN5, FBLN7, FBN1, FBN2, FBXL18, FBXL4, FBXL7, FBXO11, FBXO16, FBXO17, FBXO42, FBXO43, FBXO5, FBXW2, FBXW8, FCGRT, FCMR, FDFT1, FDPS, FEN1, FENDRR, FERMT1,
FES, FGD1, FGD6, FGF1, FGF13, FGF14-AS2, FGF2, FGFRL1, FGGY, FH, FHIT, FHOD3, FIGNL1, FILIP1, FIRRM, FKBP5, FKBP9, FKRP, FLJ12825, FLNA, FLNB, FLNC, FLOT1, FLRT2, FLT1,
FLT3LG, FMC1-LUC7L2, FMN1, FMN2, FMNL1, FMNL2, FN3KRP, FNBP1, FNDC10, FNDC3B, FNIP2, FOCAD, FOXF1, FOXF2, FOXK1, FOXK2, FOXM1, FOXN3, FOXO1, FOXQ1, FPGS, FRA10AC1, FRAS1, FRMD3, FRMD5,
FRY, FSIP2-AS2, FST, FTO, FTX, FUOM, FUS, FUT8, FYCO1, FZD2, FZD7, G0S2, GAB2, GABPB2, GAL3ST4, GALE, GALNS, GALNT10, GALNT11, GALNT12, GALNT14, GALNT2, GALNT5, GARNL3, GAS1,
GAS1RR, GAS2L3, GAS6, GAS6-DT, GAS7, GASK1A, GATAD2B, GATB, GBE1, GBF1, GBP1, GBP2, GCDH, GCNT1, GDF5, GDI2, GEM, GEMIN2, GEMIN5, GEMIN7, GEMIN8, GEN1, GET1, GFER, GFOD1,
GFPT1, GFPT2, GFRA1, GGA2, GINS1, GINS2, GINS3, GINS4, GIT2, GJA1, GJC1, GK, GLB1, GLDN, GLI1, GLI2, GLI3, GLI4, GLIPR2, GLIS3, GLRB, GLRX3, GLTP, GLYCTK, GMDS,
GMEB2, GMFG, GMNN, GMPS, GNA12, GNAL, GNAQ, GNAZ, GNB1, GNB1L, GNG2, GNG5, GNL3L, GOLGA1, GOLGA8A, GOLM1, GOLM2, GPAT3, GPBP1, GPBP1L1, GPC4, GPC6, GPD2, GPHN, GPKOW,
GPM6B, GPR107, GPR161, GPR173, GPR176, GPR39, GPR68, GPRASP1, GPRC5B, GPRIN1, GPS1, GPSM1, GPSM2, GPSM3, GPT2, GRB10, GREB1L, GREM2, GRIA1, GRIA4, GRIK1-AS2, GRIK2, GRIN2D, GRK3, GRK5,
GRP, GRTP1, GSAP, GSN, GSPT1, GSS, GSTCD, GSTM5, GTF2A2, GTF2E2, GTF2IP4, GTF2IRD1, GTF2IRD2B, GTF3C1, GTSE1, GUCY1A2, GUCY1B1, GULP1, GUSB, GXYLT2, GYG2, GYG2P1, H1-0, H1-1, H1-10,
H1-2, H1-3, H1-4, H1-5, H2AC11, H2AC13, H2AC20, H2AC21, H2AC25, H2AC6, H2AC7, H2AX, H2AZ2, H2BC11, H2BC12, H2BC13, H2BC15, H2BC18, H2BC21, H2BC26, H2BC4, H2BC5, H2BP1, H3-3B, H3-7,
H3C12, H3C15, H3C4, H4C11, H4C16, H4C3, H4C8, H6PD, HABP4, HACD1, HACD2, HACD3, HACD4, HADH, HARS1, HAS2, HAT1, HAUS4, HAUS6, HAUS7, HAUS8, HCFC1R1, HCLS1, HDAC11, HDAC4,
HDAC8, HDGFL2, HDHD5, HDLBP, HEATR5A, HECW1, HEG1, HELLS, HELZ, HEMK1, HENMT1, HEPH, HERC1, HERC4, HFE, HGF, HGS, HGSNAT, HHEX, HIBADH, HIC1, HIP1, HIPK2, HIRIP3, HIVEP3,
HJURP, HK2, HLA-DPB1, HLCS, HLTF, HM13, HMBOX1, HMGA2, HMGB2, HMGB3P6, HMGN2, HMGN3, HMGXB3, HMOX2, HMSD, HNRNPA0, HNRNPA1, HNRNPA1L2, HNRNPA3, HNRNPAB, HNRNPD, HNRNPH1, HNRNPH3, HNRNPL, HNRNPLL,
HNRNPR, HNRNPU, HOXA13, HOXD4, HP1BP3, HPCAL1, HPF1, HPRT1, HPSE2, HR, HRH1, HS3ST3A1, HS3ST3B1, HS6ST1, HSD17B12, HSD17B2, HSD17B4, HSP90AA1, HSP90B1, HSPA12A, HSPA2, HSPA5, HSPB1, HSPB3, HSPG2,
HTR2B, HUNK, HUWE1, HYCC1, HYCC2, HYLS1, IBA57, IBTK, ICA1L, ID1, ID3, IER5L, IFIH1, IFT122, IFT172, IFT25, IFT54, IFT56, IFT74, IFT80, IFT81, IFTAP, IGF1R, IGF2BP2, IGF2BP3,
IGF2R, IGFBP3, IGFBP4, IGFBP5, IGFBP7-AS1, IGFLR1, IHO1, IL10RB, IL15, IL17D, IL17RA, IL17RD, IL18, IL1R1, IL21R, IL4I1, IL6R, IL6ST, IL7, ILRUN, IMMP1L, IMMP2L, IMMT, IMPA2, IMPDH1,
INCENP, INF2, INIP, INKA1, INO80, INPP5A, INSR, INTS1, INTS11, INTS15, INTS3, INVS, IP6K1, IPO13, IPO5, IPO9, IQCK, IQGAP1, IQGAP3, IQSEC1, IQSEC2, IRAG1, IRAK3, IRF2, IRX3,
ISM1, ITCH, ITFG1, ITGA11, ITGA3, ITGA5, ITGA8, ITGA9-AS1, ITGB1, ITGBL1, ITPA, ITPK1, ITPKB, ITPR3, ITPRID2, JADE2, JADE3, JAG1, JAK2, JAKMIP2, JAKMIP3, JAZF1, JPT1, JPT2, JPX,
JUN, KALRN, KANK2, KANSL3, KANTR, KAT2B, KAT6B, KATNIP, KAZN, KCMF1, KCNAB3, KCNE4, KCNH1, KCNIP3, KCNJ2, KCNJ2-AS1, KCNK2, KCNMA1, KCNMB2, KCNN2, KCNQ5, KCNS3, KCNT2, KCTD20, KDELR2,
KDM2A, KDM2B, KDM3B, KDM4A, KDM4B, KDM4C, KDM5C, KHDC1, KHDRBS3, KIAA0319L, KIAA0513, KIAA0586, KIAA1549, KIF11, KIF13A, KIF13B, KIF14, KIF15, KIF16B, KIF18A, KIF18B, KIF20A, KIF20B, KIF21A, KIF23,
KIF24, KIF26B, KIF2C, KIF3C, KIF4A, KIF4B, KIF7, KIFAP3, KIFC1, KIRREL1, KIRREL3, KIT, KITLG, KLC1, KLF10, KLF12, KLF16, KLF4, KLF6, KLHL13, KLHL22, KLHL25, KLHL27, KLHL29, KLHL42,
KLHL8, KMT5A, KNL1, KNSTRN, KNTC1, KPNA2, KPNA6, KPNB1, KRABD1, KRT10, KRT10-AS1, KRT19, KRTAP2-3, KSR1, KYAT1, KYNU, L1CAM, LAMA2, LAMA3, LAMA4, LAMB1, LAMP1, LARGE1, LARP1, LARP4B
